Organism: Homo sapiens
Source: Harmonizome dataset LINCS L1000 CMAP CRISPR Knockout Consensus Signatures
Set type: gene perturbation
Association: gene-gene associations by differential expression of gene A following perturbation of gene B
Measurement: gene expression by L1000 assay

Increased expression (249):
TFF1, FIS1, SFRP1, AZGP1, OLFM4, RRAGA, LTF, S100P, KANK1, TFF3, GABRP, NEBL, METRN, TCN1, CDS1, GNA11, MAP7, SCD, GSTT1, TGM2, MMP7, ALDH1A1, ZKSCAN1, SPOCK1, GPX2,
TPSAB1, SLC5A6, EFNB2, DIXDC1, CYP1B1, ELAPOR1, NACC2, LGR5, MLPH, QPCT, ERBB2, MMP3, SORBS2, SRC, MAP3K5, IDH2, OSR2, CARD10, SQLE, LYN, CXCL5, KRT19, APOD, EFHD2, SERPINB5,
TGFBI, MGLL, GRIA2, TST, CXCL1, ARID1A, ACSL1, PLPP2, G6PD, BCR, HIP1R, MYO5C, SLC25A1, ARPC1B, PROM1, ACTA1, SLC12A2, PAX5, ZBTB18, ALDH3A1, NFATC3, DLK1, TGFA, TBC1D16, ACTC1,
SCGB1D2, DHRS3, HEPH, EEF1A2, RHOB, ROCK2, CST3, MB, TRIB2, STC1, XYLT1, AKR1C3, MSMB, NBL1, FLNA, XIC, UBE2S, TNNT1, TBC1D9, HPGD, IGFBP6, AOC1, PRR7, GATA2, LSS,
JAK1, SMTN, VWF, REG3A, MPST, PLXNB2, AKAP1, LMOD1, DES, SYNM, PRSS8, SORD, PBX1, RTN2, GPRC5A, IL7R, MAGED1, CD79A, GREB1, H1-0, SNRNP70, COL4A3, PDLIM5, DGKZ, EPHX1,
GLB1L2, CNN1, CORO1B, CEACAM1, ABHD2, LDB3, STK26, FASN, TMEM158, IGFBP4, ENPP2, PDZRN3, COL14A1, HMG20B, FILIP1L, TWF2, ALCAM, PLK1, FHL1, USP14, DDAH1, FBLN5, MAP2K2, CCL19, TRIM28,
SMARCD2, VARS1, SPAG1, CFD, BHLHE41, HIRA, EXOSC4, KHK, NT5DC2, HMGCS1, CD81, BIN1, TMCC1, SERPINB6, TOB1, MYBL1, CARM1, ABLIM1, NEK2, SLC24A3, FXR1, PACSIN3, GALNT3, PNKP, CDC42EP3,
POR, LIPG, CLDN3, LMNB2, MARCKSL1, IRF6, FXYD3, SYNE1, NELFB, FCER1A, DEFA5, MCM7, TLCD3A, WSB2, H1-10, ICA1, TIMM17B, KIAA0930, ALDOB, LCN2, SERPINA1, IGFBP2, ACTG2, ISOC2, TRAF5,
SLC44A4, MANSC1, DPYSL2, ZNF652, STXBP2, KLK11, TSPYL5, PALLD, ZNF12, BLNK, SLC6A8, SRD5A1, SCAMP4, UBE2M, HMGCS2, PDE4A, SCGB2A2, TNNC1, IFT122, DNMT1, PRKCZ, CTBP2, NKX3-1, ASAP2, SAMM50,
CSRP2, PPM1H, ZSWIM8, GALC, CDKN1C, AGBL5, PIGB, EHBP1L1, CDH3, CPA3, MED22, PPFIBP2, KRT23, TSPAN1, GPX3, MED13, SPON2, PYCARD, TRAPPC12, TPPP3, LONP1, AK1, HOXC6, IQCE

Decreased expression (250):
DNAJA3, XPO7, EIF5, CXCL14, BCAT1, HS2ST1, CXADR, HERPUD1, HOPX, F2RL1, BEX1, FN1, LRRC17, AKAP8, PITX3, MEN1, BTG3, CADM1, CA2, BCHE, TIMM22, IFI27, HSPA13, APOC1, MT1F,
SRGN, SERPINB2, LCP1, RGS4, MCL1, SH3GLB1, DDIT3, CGRRF1, TRAM1, CLEC2B, GTF2H2B, DIRAS3, REEP5, CEL, TIMP3, RPS4Y1, SELENOF, MOCS2, SCG5, THBS2, HAL, MYH10, CNIH4, HSP90AA1, IL6ST,
OGT, H2AC6, SLPI, NREP, CTBS, TNFSF4, FGG, CD200, PECR, S100A2, SPRR1B, ATF3, EVI2A, WT1, CNPY3, SERPINH1, GMFG, BEX3, DCTN6, TYRP1, TFPI, CTH, THBS1, RGS1, COL3A1,
MIR22HG, ITGB2, CMAHP, ZNF415, NARS2, IFI44L, PTPRZ1, LAPTM5, MRPL18, SCARB2, SFTPA2, MT1E, CD53, ID3, HLA-C, LAMP5, MAL, SLC38A2, LAPTM4B, GAP43, TMEM50B, KLF6, SCRG1, EPYC, MXRA5,
SSR1, SPRR2B, TUSC3, ANOS1, FLRT3, DCTN4, PNO1, RCN2, HAX1, MT2A, SLC20A1, RGCC, PRDX6, PLS3, FOXD1, BST2, RNF14, CD99, SLC12A8, PRNP, RAP1B, S100A4, IL1RAP, LDHA, GTF2B,
SPP1, HLA-B, DZANK1, ENSA, AP4S1, AK2, LYPD1, CDH6, TGFB3, DDX21, PSMA1, NEAT1, SELENOP, MT1HL1, GLMN, CHIC2, KRT5, WRN, CSRP3, TREM2, LMO3, RSAD2, PRPH, TMEM230, ZNF14,
PSAT1, RAB1A, TMEM100, RAPGEF2, HOXA1, CTSB, KRT10, SFTPB, GMFB, C5orf15, TMED10, UBE2B, ARHGDIB, FAM30A, GPX7, SSBP2, GLO1, DNAJB9, RABGGTB, SST, FKBP11, SAR1B, GNG5, HSPD1, FRS2,
DAPK1, DPYD, ENPP1, BPHL, COMMD10, IFI44, GLRB, KLF3, MINDY3, STAB1, NPM1, COL11A1, AZU1, LYPLA1, CEBPA, ASH2L, DYNLT1, MT1G, CXCL8, YIPF5, XRCC4, CHIT1, ATP5F1C, NVL, RDX,
BEX4, CXCL10, PPFIBP1, POLR3G, ADGRG2, TREM1, TNFRSF10B, BAMBI, TMED5, MT1M, HLA-F, SGCB, RIT1, FGFR1, KRT17, RPRD1A, TM2D1, S100A9, FABP5, ALOX5AP, HMBOX1, GGCX, PIEZO2, ARMCX3, MAT2B,
PPP2R2B, MT3, GLDC, AQP1, ST6GALNAC5, VPS28, CD55, ACAT2, MTMR9, RIDA, IDH3A, GNAS, GEMIN2, EXOC5, PALS1, IL13RA2, LARP1, CRIPT, HLA-G, ZNF43, MT1H, SYT11, PER1, PIGK, AHR

Gene list: NR1I2
nuclear receptor subfamily 1, group I, member 2. This gene product belongs to the nuclear receptor superfamily, members of which are transcription factors characterized by a ligand-binding domain and a DNA-binding domain. The encoded protein is a transcriptional regulator of the cytochrome P450 gene CYP3A4, binding to the response element of the CYP3A4 promoter as a heterodimer with the 9-cis retinoic acid receptor RXR. It is activated by a range of compounds that induce CYP3A4, including dexamethasone and rifampicin. Several alternatively spliced transcripts encoding different isoforms, some of which use non-AUG (CUG) translation initiation codon, have been described for this gene. Additional transcript variants exist, however, they have not been fully characterized. [provided by RefSeq, Jul 2008] (NCBI Entrez Gene Database, 8856)
Link: https://ncbi.nlm.nih.gov/gene/8856
